# NR2C2 (DataSet_02_77)

Organism: Homo sapiens
Source: KnockTF
Method: differential expression after knockdown or knockout of a transcription factor or cofactor; direction is not given

Most changed genes, in the source's order (500):
C1QTNF1, ENOX1, LOC100240735, PHF21B, CCDC110, INSYN2B, EFCAB5, KCNC2, TMEM119, PRTG, ALCAM, SULF1, IGFL2, SEMA3E, RGS8, CLDN14, ATP6V1G2, LAMA2, MYOF, MGP, THNSL2, DPEP1, SLC22A8, PTPRK, VXN,
KRT7, PCDH10, ZIC1, LRRC19, KRT17, C1orf210, PHEX, P2RY10, DNAH6, NRCAM, SLA, STOX2, MUC17, GOLGA6B, CACNG7, SNAP91, OR51E2, H4C12, CNTN5, CPA5, B3GAT1, CLEC5A, NXPH1, CDH13, ADAMTS12,
DPYSL4, GPHA2, MMEL1, POU2F3, ADAMTS1, ADORA1, TRIM40, LOC643733, MDFI, PARVG, BNC2, SAG, CORIN, PTH1R, PLA2G2A, PSG5, DPP6, PAX5, MYO3A, AIM2, PTPRZ1, CHRNA3, CBY2, RNF186, TMEM26,
CYP4F2, LRP2, UST, THEMIS, ADAMTSL1, ZNF462, DPYSL5, ETS1, DCLK1, MAS1L, TRPM3, HTR7, FREM2, SAMD3, NECAB2, TFEC, EFEMP1, SNRPN, MYCNOS, TPD52, CD86, BHMT, SYCN, KRTAP24-1, HLA-DOA,
C4BPA, BMP7, AMOTL2, FBXO39, AMBN, SHISAL2A, NAALADL2, AUTS2, ADAM28, TMEM278, GPR142, OR6M1, SLC1A2, RGS6, ULK2, GRIA3, AANAT, PPARG, SLCO5A1, KRT39, TMEM176A, TFAP2C, LHX1, ANK2, OLFML1,
C2orf78, SIDT1, SCHIP1, WBP2NL, OR10G3, EPHA8, ABCG1, GSG1L, CALHM1, ZMAT4, PDE1A, ADAD2, SGCG, ZFP28, SYCP3, PSD3, MOG, OR6Y1, MYL7, NOS2, SLC4A4, FASLG, CD180, GRIK4, CACNA2D1,
RAET1E, JCAD, ADH1C, AQP2, ARHGEF5, SIRPB1, DPYSL3, EPS8, SLC38A11, WDR87, RIMKLA, GALNT9, FBN3, ACTL9, ADRB1, DIP2C, TRIM77, PSG3, COL16A1, SOX7, CD244, FAM9C, GSG1, CLIP4, FNDC7,
SIGLEC11, UGT1A6, FAM107A, ELSPBP1, TNFSF15, ENPP7, SLC13A5, SIGLEC5, PDLIM3, KCNQ2, ESR1, LIN7A, ABCA9, WNT9B, CYP4F3, EYS, PCDHAC2, CNGA1, EPS8L3, TBX15, CALHM6, MIR17HG, GLOD5, LINC02249, CHN2,
KCNG1, TFPI2, RBMS3, HGFAC, HCK, PROX2, MYOT, FMOD, PAX3, PNLDC1, GLYAT, CACNA1C, ALPI, PROK2, GP2, LCK, DCC, KRT77, LPAR1, ACTN3, LOC283332, BCL11A, RSPH10B, MIXL1, PRKCH,
PGC, NRXN1, MLPH, KMO, LRRC2, ZNF704, ITK, MASP1, RAPGEF4, LPP, CTRC, SNX7, BPESC1, LIF, NOD2, IL1B, SDK1, OR1F2P, TRAF3IP3, OSBPL1A, UPB1, KLF8, PTGFR, STOML3, LGI2,
OTOP1, ENPP6, CPLX4, GPC6, HTR3E, OR10J1, CALCRL, PAK3, B3GNT7, CHRFAM7A, B3GALT5, PRUNE2, FHL1, SPRR3, CLEC4M, PPP4R4, SIGLEC15, GPR155, HRCT1, RARRES1, HLA-L, LOC100130950, GPX7, AFP, SEMA3D,
PODN, ATXN1, NID1, CIMIP2B, HLA-DMB, DNAJB13, FMO1, CD300A, MED12L, LAMC2, VIPR1, CD6, FCER2, TPO, SLC16A7, MAGEA10, KIAA0319, HECW2, NOVA1, SLC47A1, TMC2, BOLL, CHST9, ROBO4, PEX11A,
NAALADL1, PXT1, ATP5F1EP2, CCDC73, ACTL7A, COL25A1, TEDDM1, NEURL1B, CPZ, NCAM1, PCBP3, FRZB, CREB3L3, F3, RSPH10B2, KLHDC7A, ACOT1, PTPRD, HEPACAM, PAWR, WFIKKN2, RARRES2, TNC, C1orf21, C1QL2,
GRIK2, CYP4F8, EGFLAM, SYTL2, BLK, CDH16, ALDH1A3, CCL5, LOC100422737, GADD45B, MT3, EFNA5, PGAM2, LEFTY2, TGM5, HS3ST2, TAS2R3, TFF1, RSPO1, OR2Z1, PIK3R5, RPPH1, FMO3, FAM149A, FUT5,
TCL1A, OPRM1, CYP46A1, ITGBL1, HPCA, TYROBP, GRAMD1B, PRG4, DOCK1, BDKRB2, SLC26A5, LOC388942, INMT, DBIL5P2, SPON1, LRRTM1, CBLN4, NOX4, TCP11, KIF2B, MCHR2, SPMIP5, SCNN1G, SNX20, CALB2,
FFAR3, SLC36A3, C2orf72, PSMB11, CCDC80, FCGR2B, CHRDL2, MEFV, LMCD1, ARHGEF37, TRIML1, LGMN, FAM20C, ARHGEF33, MTUS2, MDH1B, FBN2, ASB18, DIRAS3, GLI2, SLC22A2, FOXN4, PM20D1, MNDA, SCNN1B,
CXCR2, KRT73, GAS2L2, ATP4A, ZBTB16, OR10K2, CCN6, CSH2, CALD1, CAP2, ATP2C2, GPR20, PKD1L2, HMOX1, HAL, ADAM32, WDR64, MEGF11, CD300C, UNC5B, JAML, FAM3B, BTNL8, SHROOM2, POM121L9P,
LCN15, GJB5, CC2D2B, NXNL2, MPZL2, PSG9, MSH4, ADAMTS18, LRRC4C, NEK10, TMEM63C, DNAH2, MUC6, LSAMP, ATL1, ADRA2B, CLEC7A, SHD, CD274, RIN3, CCN5, GSTM5, HLA-DRA, MRGPRG, CD1E,
COL5A1, RAET1K, SPATA6, CFTR, NAV3, SLC13A1, HSD17B2, MMP9, HRH3, NALCN, OLFM4, AQP8, ENTREP2, CYTIP, GRIA2, MATN4, LRRN4, ZNF835, MTUS1, KLK10, ADAM30, DSC3, SPACA3, LIX1, TUBA3E,
SHROOM4, INAVA, SLC6A20, RET, TTC16, LALBA, PLAAT5, NPR1, KSR2, P2RY6, CHRNA9, P2RY2, PCARE, ITPRID1, HEPHL1, NLRP9, PLA2G4E, LINC03042, ZNF471, TLR7, SLC6A17, PDCD1LG2, DLL1, FAM153CP, LOC100130331
